# CPC015 MCF7 6H-meloxicam sodium-10.0

Organism: Homo sapiens
Source: Enrichr library LINCS L1000 Chem Pert
Set type: genes differentially expressed after treatment with a drug or compound
Resource: https://clue.io/

Up-regulated or higher (9):
CCND2 CYP2A7 CUL4B BNC2 NCKAP1 ODR4 INHBE ZNF862 KNL1

Down-regulated or lower (11):
- SPEN (spen family transcriptional repressor)
- IGHM (immunoglobulin heavy constant mu)
- FFAR2 (free fatty acid receptor 2)
- CLDN15 (claudin 15)
- CYP51A1 (cytochrome P450 family 51 subfamily A member 1)
- BHMT2 (betaine--homocysteine S-methyltransferase 2)
- CEP85 (centrosomal protein 85)
- HSPH1 (heat shock protein family H (Hsp110) member 1)
- KCNA10 (potassium voltage-gated channel subfamily A member 10)
- ANAPC5 (anaphase promoting complex subunit 5)
- KCNA2 (potassium voltage-gated channel subfamily A member 2)
